Silenced gene: FAM120A
Species: Homo sapiens
Database: CM4AI KOLF21J CRISPRi Gene Perturbation Atlas, Harmonizome

Up-regulated genes (245):
GPR151 BAHCC1 ADAM20 PCDHA4 PHACTR3 MYL3 FIMP1 TMEM235 MUC16 ZNF780A H2AC1 CD300E CCER2 BFSP2 ADGRE1 PSMD6 FRG2C CEP19 KIFC3 TMEM52B PLEKHN1 CRYBB2 INSRR SRSF7 NBEAL2
PGLYRP1 CA7 ALX4 ARL5C C9orf152 PSD2 GDE1 KIF2B CHST5 SCGN CPA6 TEX46 WBP2NL H4C14 MYO18B SPP2 TM4SF19 ZNF697 ALX3 ADGRA3 GJD3 COL8A2 FAM131C BMP5 KCNJ2
OR52N2 ROM1 LDHC SERINC4 SLC22A14 HNF4A CYP26A1 PXDC1 RBMXL2 CHD3 CABIN1 ANXA9 RAPSN COL26A1 SPINT3 NELL1 CEBPE DEDD PTGER2 SULT2A1 PPARG PTGDR ART5 KLHL24 CIMAP1B
LHX3 GFOD2 WDR7 GSDMA CLEC19A TMPRSS7 USP1 TMEM176A TMPRSS5 NOB1 CLCN2 SORCS2 ALDH5A1 INCA1 INSIG1 PIP5K1B GPR68 XPNPEP2 PADI6 RNF151 TSGA13 FAM174B OPRL1 AKR7A3 SLC22A16
TMEM121 C6orf58 CD37 POLR3H IL40 NXPH4 ITIH6 HRCT1 P2RY13 CACNG1 ASZ1 IL31RA HPX SRA1 HSD17B13 KYNU PTPN7 AQP4 EPOP GCGR PKD2L1 FBXL17 RNASE6 SIDT1 TBC1D28
CD8B SIRT5 CRIP1 OTOF ALDH1B1 ZNF354C EQTN KLK11 OCM KCNMB4 NTSR2 BFAR GJB1 ADGRD1 SPDYE11 ASMTL NKX6-1 EPHX3 LRTM3 MGAM C11orf86 DAPL1 VIT PHF19 GALNT5
GNA15 NOX3 SRRM3 C19orf44 SNAI2 SLC12A3 ERLN MAGEA2 GRINA HSPB9 NDUFB3 SLC6A2 SYT5 TTLL8 MTRR SUPV3L1 SULT1B1 CD48 RBBP8NL KCNC2 PUSL1 LAT DCAF4L1 PADI4 SOX14
C10orf67 COPZ2 VPREB3 AMER3 HOPX OR2A5 TEKTL1 AQP8 RAB40A MAGEC3 POLR2D SLCO1C1 KCNA5 SPRR2F PDCD6IP ZNF470 PMP2 NR4A2 CDH19 GNG5B HCK UNC93A BSND VTCN1 GPR20
MPO DLK2 TIAM1 CMPK2 ZNF556 ENPP1 ADSL RNF112 LOC114841035 TAS2R3 RALYL NIM1K SLC14A1 SOX10 CYP2E1 GSTT2 TNMD PGM1 PRKAR2B MEIS1 ADCY4 ADH1A NCOA6 TREX2 VEGFD
TDRD6 MYO9B DRC5 ACAN SAPCD2 AQP7B TNFRSF11B IZUMO3 ADAM12 IRF9 SPINK4 LRRC51 LOC107986837 BRI3 TBXAS1 B4GALNT4 IVD FCRLB VSIR CXCL2
